Organism: Homo sapiens
Source: Enrichr library Proteomics Drug Atlas 2023
Set type: proteins whose abundance changes after treatment with a compound
Resource: https://www.nature.com/articles/s41587-022-01539-0

Up-regulated or higher (142):
- EWSR1 (EWS RNA binding protein 1)
- KLHL15 (kelch like family member 15)
- GATC (glutamyl-tRNA amidotransferase subunit C)
- FXN (frataxin)
- FBXO45 (F-box protein 45)
- VDR (vitamin D receptor)
- ATP1A4 (ATPase Na+/K+ transporting subunit alpha 4)
- PRPF40B (pre-mRNA processing factor 40B)
- DPY30 (dpy-30 histone methyltransferase complex regulatory subunit)
- ABCC3 (ATP binding cassette subfamily C member 3)
- OBSL1 (obscurin like cytoskeletal adaptor 1)
- LMLN (leishmanolysin like peptidase)
- EME1 (essential meiotic structure-specific endonuclease 1)
- RPP21 (ribonuclease P subunit p21)
- TTC38 (tetratricopeptide repeat domain 38)
- UNC13C (unc-13 homolog C)
- LMX1B (LIM homeobox transcription factor 1 beta)
- VWA3B (von Willebrand factor A domain containing 3B)
- RNF26 (ring finger protein 26)
- NDST1 (N-deacetylase and N-sulfotransferase 1)
- MLYCD (malonyl-CoA decarboxylase)
- RNF145 (ring finger protein 145)
- LARP6 (La ribonucleoprotein 6, translational regulator)
- RNF167 (ring finger protein 167)
- DNLZ (DNL-type zinc finger)
- JPT1 (Jupiter microtubule associated homolog 1)
- SUPT4H1 (SPT4 homolog, DSIF elongation factor subunit)
- ZNF799 (zinc finger protein 799)
- UPRT (uracil phosphoribosyltransferase homolog)
- TSPAN31 (tetraspanin 31)
- SMAD2 (SMAD family member 2)
- APBB1 (amyloid beta precursor protein binding family B member 1)
- KMT2B (lysine methyltransferase 2B)
- PHKG2 (phosphorylase kinase catalytic subunit gamma 2)
- DGKE (diacylglycerol kinase epsilon)
- IGFBP2 (insulin like growth factor binding protein 2)
- GAS2L1 (growth arrest specific 2 like 1)
- ZNF776 (zinc finger protein 776)
- DBT (dihydrolipoamide branched chain transacylase E2)
- BLOC1S5 (biogenesis of lysosomal organelles complex 1 subunit 5)
- CABLES1 (Cdk5 and Abl enzyme substrate 1)
- DDN (dendrin)
- NR1D2 (nuclear receptor subfamily 1 group D member 2)
- TRAF2 (TNF receptor associated factor 2)
- ZNF263 (zinc finger protein 263)
- ABHD18 (abhydrolase domain containing 18)
- ZBTB44 (zinc finger and BTB domain containing 44)
- SP1 (Sp1 transcription factor)
- TTBK2 (tau tubulin kinase 2)
- RPS27A (ribosomal protein S27a)
- ZNF551 (zinc finger protein 551)
- RTN4R (reticulon 4 receptor)
- HBA1 (hemoglobin subunit alpha 1)
- KALRN (kalirin RhoGEF kinase)
- TOR3A (torsin family 3 member A)
- METTL6 (methyltransferase 6, tRNA N3-cytidine)
- PARP3 (poly(ADP-ribose) polymerase family member 3)
- ZRSR2 (zinc finger CCCH-type, RNA binding motif and serine/arginine rich 2)
- NDUFA11 (NADH:ubiquinone oxidoreductase subunit A11)
- RNPEPL1 (arginyl aminopeptidase like 1)
- ASB1 (ankyrin repeat and SOCS box containing 1)
- MPV17L2 (MPV17 mitochondrial inner membrane protein like 2)
- BMP8A (bone morphogenetic protein 8a)
- RTL6 (retrotransposon Gag like 6)
- AHNAK2 (AHNAK nucleoprotein 2)
- ANK2 (ankyrin 2)
- HOXA10 (homeobox A10)
- TMUB2 (transmembrane and ubiquitin like domain containing 2)
- KLHL11 (kelch like family member 11)
- PHETA1 (PH domain containing endocytic trafficking adaptor 1)
- CHSY3 (chondroitin sulfate synthase 3)
- FGF2 (fibroblast growth factor 2)
- ZSCAN25 (zinc finger and SCAN domain containing 25)
- FCHO1 (FCH and mu domain containing endocytic adaptor 1)
- NAA20 (N-alpha-acetyltransferase 20, NatB catalytic subunit)
- ODC1 (ornithine decarboxylase 1)
- FBXO17 (F-box protein 17)
- SPHK2 (sphingosine kinase 2)
- NEU3 (neuraminidase 3)
- EFNB2 (ephrin B2)
- FYRD1 (FYRN and FYRC domains INO80 complex interactor 1)
- PIP5K1C (phosphatidylinositol-4-phosphate 5-kinase type 1 gamma)
- PIK3CD (phosphatidylinositol-4,5-bisphosphate 3-kinase catalytic subunit delta)
- TBC1D12 (TBC1 domain family member 12)
- FGD1 (FYVE, RhoGEF and PH domain containing 1)
- CERCAM (cerebral endothelial cell adhesion molecule)
- VAMP4 (vesicle associated membrane protein 4)
- SP4 (Sp4 transcription factor)
- NAGS (N-acetylglutamate synthase)
- B3GNT3 (UDP-GlcNAc:betaGal beta-1,3-N-acetylglucosaminyltransferase 3)
- ZNF7 (zinc finger protein 7)
- ARHGAP45 (Rho GTPase activating protein 45)
- TNNI2 (troponin I2, fast skeletal type)
- ZNF316 (zinc finger protein 316)
- ABCA3 (ATP binding cassette subfamily A member 3)
- ABCB1 (ATP binding cassette subfamily B member 1)
- RCHY1 (ring finger and CHY zinc finger domain containing 1)
- HNRNPC (heterogeneous nuclear ribonucleoprotein C)
- RHOB (ras homolog family member B)
- EEF2KMT (eukaryotic elongation factor 2 lysine methyltransferase)
- EEF1A1 (eukaryotic translation elongation factor 1 alpha 1)
- CHKA (choline kinase alpha)
- LEPROTL1 (leptin receptor overlapping transcript like 1)
- CDK3 (cyclin dependent kinase 3)
- FAM222B (family with sequence similarity 222 member B)
- CDCA4 (cell division cycle associated 4)
- BTBD3 (BTB domain containing 3)
- RBMS1 (RNA binding motif single stranded interacting protein 1)
- UPF3A (UPF3A regulator of nonsense mediated mRNA decay)
- RNF41 (ring finger protein 41)
- ATF3 (activating transcription factor 3)
- NPRL3 (NPR3 like, GATOR1 complex subunit)
- VPS13A (vacuolar protein sorting 13 homolog A)
- DTNB (dystrobrevin beta)
- ANGPTL4 (angiopoietin like 4)
- PLAU (plasminogen activator, urokinase)
- CDC42SE2 (CDC42 small effector 2)
- BRF2 (BRF2 general transcription factor IIIB subunit)
- MRPS12 (mitochondrial ribosomal protein S12)
- ZFP90 (ZFP90 zinc finger protein)
- NPRL2 (NPR2 like, GATOR1 complex subunit)
- HAL (histidine ammonia-lyase)
- ZNF561 (zinc finger protein 561)
- AMD1 (adenosylmethionine decarboxylase 1)
- KIAA1586 (KIAA1586)
- RBP1 (retinol binding protein 1)
- P2RX4 (purinergic receptor P2X 4)
- LTBP1 (latent transforming growth factor beta binding protein 1)
- GALNT14 (polypeptide N-acetylgalactosaminyltransferase 14)
- HIVEP2 (HIVEP zinc finger 2)
- RCE1 (Ras converting CAAX endopeptidase 1)
- NR2C2AP (nuclear receptor 2C2 associated protein)
- TOP1MT (DNA topoisomerase I mitochondrial)
- PRG4 (proteoglycan 4)
- SCRN3 (secernin 3)
- FAM135A (family with sequence similarity 135 member A)
- TUBAL3 (tubulin alpha like 3)
- CDKN3 (cyclin dependent kinase inhibitor 3)
- LSM5 (LSM5 homolog, U6 small nuclear RNA and mRNA degradation associated)
- WHR1 (winged helix repair factor 1)
- CFAP410 (cilia and flagella associated protein 410)
- NAA38 (N-alpha-acetyltransferase 38, NatC auxiliary subunit)

Down-regulated or lower (146):
- ABHD17A (abhydrolase domain containing 17A, depalmitoylase)
- ABHD2 (abhydrolase domain containing 2, acylglycerol lipase)
- ACTB (actin beta)
- ACTBL2 (actin beta like 2)
- ACVR1 (activin A receptor type 1)
- AP1AR (adaptor related protein complex 1 associated regulatory protein)
- ATP5IF1 (ATP synthase inhibitory factor subunit 1)
- ATP9B (ATPase phospholipid transporting 9B)
- ATXN7L3 (ataxin 7 like 3)
- BDNF (brain derived neurotrophic factor)
- BHLHA15 (basic helix-loop-helix family member a15)
- BMP4 (bone morphogenetic protein 4)
- BOK (BCL2 family apoptosis regulator BOK)
- CADM4 (cell adhesion molecule 4)
- CASTOR2 (cytosolic arginine sensor for mTORC1 subunit 2)
- CCDC158 (coiled-coil domain containing 158)
- CCNQ (cyclin Q)
- CDPF1 (cysteine rich DPF motif domain containing 1)
- CHKB (choline kinase beta)
- CLTA (clathrin light chain A)
- CNTNAP3 (contactin associated protein family member 3)
- COX19 (cytochrome c oxidase assembly factor COX19)
- CRELD2 (CRELD disulfide isomerase 2)
- CSNK1G3 (casein kinase 1 gamma 3)
- CYBA (cytochrome b-245 alpha chain)
- DENND5A (DENN domain containing 5A)
- DES (desmin)
- DMWD (DM1 locus, WD repeat containing)
- DOCK11 (dedicator of cytokinesis 11)
- DST (dystonin)
- ELK1 (ETS transcription factor ELK1)
- EMC10 (ER membrane protein complex subunit 10)
- ENO1 (enolase 1)
- ERG28 (ergosterol biosynthesis 28 homolog)
- ERICH1 (glutamate rich 1)
- F8A1 (coagulation factor VIII associated 1)
- FADS3 (fatty acid desaturase 3)
- FAM110A (family with sequence similarity 110 member A)
- FAM3A (FAM3 metabolism regulating signaling molecule A)
- FKBP14 (FKBP prolyl isomerase 14)
- FTL (ferritin light chain)
- FURIN (furin, paired basic amino acid cleaving enzyme)
- FUT8 (fucosyltransferase 8)
- GATAD1 (GATA zinc finger domain containing 1)
- GID4 (GID complex subunit 4 homolog)
- GXYLT1 (glucoside xylosyltransferase 1)
- HGFAC (HGF activator)
- IGFBP6 (insulin like growth factor binding protein 6)
- IL10RB (interleukin 10 receptor subunit beta)
- IQCB1 (IQ motif containing B1)
- ITPKB (inositol-trisphosphate 3-kinase B)
- JRK (Jrk helix-turn-helix protein)
- KAT14 (lysine acetyltransferase 14)
- KDM4D (lysine demethylase 4D)
- KIF21B (kinesin family member 21B)
- KLF13 (KLF transcription factor 13)
- KLF3 (KLF transcription factor 3)
- LAMTOR3 (late endosomal/lysosomal adaptor, MAPK and MTOR activator 3)
- LDB1 (LIM domain binding 1)
- LPP (LIM domain containing preferred translocation partner in lipoma)
- LRIG3 (leucine rich repeats and immunoglobulin like domains 3)
- LRP4 (LDL receptor related protein 4)
- LYPD3 (LY6/PLAUR domain containing 3)
- MAP3K20 (mitogen-activated protein kinase kinase kinase 20)
- MBOAT2 (membrane bound glycerophospholipid O-acyltransferase 2)
- MCFD2 (multiple coagulation factor deficiency 2, ER cargo receptor complex subunit)
- MCOLN3 (mucolipin TRP cation channel 3)
- MED12L (mediator complex subunit 12L)
- MIIP (migration and invasion inhibitory protein)
- MIS12 (MIS12 kinetochore complex component)
- MMACHC (metabolism of cobalamin associated C)
- MORC4 (MORC family CW-type zinc finger 4)
- MRFAP1 (Morf4 family associated protein 1)
- MRPL33 (mitochondrial ribosomal protein L33)
- MYOM2 (myomesin 2)
- NACC2 (NACC family member 2)
- NAGPA (N-acetylglucosamine-1-phosphodiester alpha-N-acetylglucosaminidase)
- NCOA1 (nuclear receptor coactivator 1)
- NDUFAB1 (NADH:ubiquinone oxidoreductase subunit AB1)
- NEB (nebulin)
- NF1 (neurofibromin 1)
- NPDC1 (neural proliferation, differentiation and control 1)
- NSFL1C (NSFL1 cofactor)
- NUDT18 (nudix hydrolase 18)
- PAQR7 (progestin and adipoQ receptor family member 7)
- PCBD2 (pterin-4 alpha-carbinolamine dehydratase 2)
- PCGF3 (polycomb group ring finger 3)
- PCSK9 (proprotein convertase subtilisin/kexin type 9)
- PGPEP1 (pyroglutamyl-peptidase I)
- PIP (prolactin induced protein)
- PLD1 (phospholipase D1)
- PML (PML nuclear body scaffold)
- PPM1H (protein phosphatase, Mg2+/Mn2+ dependent 1H)
- PPP1R9A (protein phosphatase 1 regulatory subunit 9A)
- PPT2 (palmitoyl-protein thioesterase 2)
- PRKAA2 (protein kinase AMP-activated catalytic subunit alpha 2)
- PRKCE (protein kinase C epsilon)
- PSAP (prosaposin)
- PSEN1 (presenilin 1)
- PTMS (parathymosin)
- PYGO2 (pygopus family PHD finger 2)
- RAB28 (RAB28, member RAS oncogene family)
- RALGAPA1 (Ral GTPase activating protein catalytic subunit alpha 1)
- RAMAC (RNA guanine-7 methyltransferase activating subunit)
- RAPGEF2 (Rap guanine nucleotide exchange factor 2)
- RBL2 (RB transcriptional corepressor like 2)
- RCN1 (reticulocalbin 1)
- RNF168 (ring finger protein 168)
- S100A6 (S100 calcium binding protein A6)
- SCNN1A (sodium channel epithelial 1 subunit alpha)
- SDCCAG8 (SHH signaling and ciliogenesis regulator SDCCAG8)
- SH3BP5L (SH3 binding domain protein 5 like)
- SLC10A4 (solute carrier family 10 member 4)
- SLC25A37 (solute carrier family 25 member 37)
- SLC35A3 (solute carrier family 35 member A3)
- SLC39A11 (solute carrier family 39 member 11)
- SMARCD3 (SWI/SNF related BAF chromatin remodeling complex subunit D3)
- SMIM19 (small integral membrane protein 19)
- SMOX (spermine oxidase)
- TACSTD2 (tumor associated calcium signal transducer 2)
- TANGO2 (transport and golgi organization 2 homolog)
- TERF2IP (TERF2 interacting protein)
- TJAP1 (tight junction associated protein 1)
- TM7SF3 (transmembrane 7 superfamily member 3)
- TMEM208 (transmembrane protein 208)
- TMEM248 (transmembrane protein 248)
- TMEM97 (transmembrane protein 97)
- TNFRSF10D (TNF receptor superfamily member 10d)
- TNFRSF21 (TNF receptor superfamily member 21)
- TNS1 (tensin 1)
- TNS2 (tensin 2)
- TRPT1 (tRNA phosphotransferase 1)
- TSPAN3 (tetraspanin 3)
- TSPOAP1 (TSPO associated protein 1)
- TYSND1 (trypsin like peroxisomal matrix peptidase 1)
- UNC5B (unc-5 netrin receptor B)
- USP53 (ubiquitin specific peptidase 53)
- VAV1 (vav guanine nucleotide exchange factor 1)
- ZBTB6 (zinc finger and BTB domain containing 6)
- ZMAT3 (zinc finger matrin-type 3)
- ZMYM6 (zinc finger MYM-type containing 6)
- ZNF195 (zinc finger protein 195)
- ZNF526 (zinc finger protein 526)
- ZNF557 (zinc finger protein 557)
- ZNF714 (zinc finger protein 714)
- ZNF724 (zinc finger protein 724)

Set: Nafamostat
